Organism: Homo sapiens
Source: Enrichr library LINCS L1000 Chem Pert
Set type: genes differentially expressed after treatment with a drug or compound
Resource: https://clue.io/

Up-regulated or higher (152):
ABCD1, ABRAXAS2, ACAT2, ACKR4, ACTN2, ADAMTS7, ADD3, ADGRL4, AKAP10, AKR1C2, ANGPTL2, ANGPTL4, AP2B1, APBB2, APEH, APMAP, APOE, AQP4, ARF3, ARHGAP28, ARL4C, ASB4, ASCC3, ATAD2, ATF7IP,
BAP1, BAX, BBIP1, BCAT1, BCLAF1, BIRC2, BMP15, C11orf71, C1QB, C6orf62, CA12, CA5BP1, CALCRL, CALM1, CAMK2B, CAPN9, CASQ2, CCDC144A, CCKBR, CCNA1, CD2BP2, CD44, CDC14B, CDKN2A, CDKN2D,
CEP68, CLEC4A, CLU, COL18A1, COL1A1, COL6A3, COPZ2, CPNE6, CREBBP, CRISP1, CTBP2, CTNNA1, CYP2A7, CYP2E1, DAG1, DAPK1, DCTD, DHRS12, DNAJC7, DNMT3L, DR1, DRD1, DSG2, DST, EDEM3,
ENPP1, ENSA, EPS8, ETV2, FAM182B, FBXL14, FBXO24, FZD9, GADD45A, GNA14, GNAI2, GNAI3, GTF2H3, GYG2, GYPA, H2AX, HBS1L, HERC6, HLA-DRA, HOMER3, HRH4, HTR5A, IDH3B, ISOC1, ITGB3,
KAT7, KHDRBS3, KRIT1, LAMA3, LOC220594, MAP2K2, MAP3K4, MCOLN1, MIA2, MPIG6B, MTMR7, MYO10, NAXD, NBR1, NCR3, NFIB, NOL3, NOTCH1, NPBWR2, NR0B1, NR0B2, NR2F6, NRXN2, P2RY2, PACSIN3,
PGM1, PLEKHM1, PLS1, PMP22, PMPCA, PNLIPRP2, PPT1, PROS1, PRY, RAB3GAP2, RARB, RASA1, RASGRF1, RBM34, RETREG2, SLC17A7, ST3GAL6, TAF7L, TCF20, TCP10L3, TEDC2, TMEM230, VCAM1, VWA7, ZNF586,
ZNF862, ZNF91

Down-regulated or lower (88):
- AASS (aminoadipate-semialdehyde synthase)
- ACSBG1 (acyl-CoA synthetase bubblegum family member 1)
- ACTR2 (actin related protein 2)
- ADGRE3 (adhesion G protein-coupled receptor E3)
- ADM (adrenomedullin)
- AFF1 (ALF transcription elongation factor 1)
- AIMP2 (aminoacyl tRNA synthetase complex interacting multifunctional protein 2)
- AKT3 (AKT serine/threonine kinase 3)
- AKTIP (AKT interacting protein)
- ALCAM (activated leukocyte cell adhesion molecule)
- ALX3 (ALX homeobox 3)
- ARHGAP25 (Rho GTPase activating protein 25)
- ARL3 (ARF like GTPase 3)
- ASIC2 (acid sensing ion channel subunit 2)
- ATP5PO (ATP synthase peripheral stalk subunit OSCP)
- ATP6V0E1 (ATPase H+ transporting V0 subunit e1)
- AXIN1 (axin 1)
- BAHCC1 (BAH domain and coiled-coil containing 1)
- BBIP1 (BBSome interacting protein 1)
- BCL2L10 (BCL2 like 10)
- BHLHE40 (basic helix-loop-helix family member e40)
- BMP1 (bone morphogenetic protein 1)
- CACNG2 (calcium voltage-gated channel auxiliary subunit gamma 2)
- CAPN1 (calpain 1)
- CAPZB (capping actin protein of muscle Z-line subunit beta)
- CASP3 (caspase 3)
- CD6 (CD6 molecule)
- CDHR1 (cadherin related family member 1)
- CDK5RAP3 (CDK5 regulatory subunit associated protein 3)
- CNTN5 (contactin 5)
- COL4A6 (collagen type IV alpha 6 chain)
- CRB1 (crumbs cell polarity complex component 1)
- CRYBB1 (crystallin beta B1)
- CSN1S1 (casein alpha s1)
- DAXX (death domain associated protein)
- DLX2 (distal-less homeobox 2)
- DMAC2L (distal membrane arm assembly component 2 like)
- EPHB1 (EPH receptor B1)
- EPO (erythropoietin)
- ERLIN1 (ER lipid raft associated 1)
- EVI2B (ecotropic viral integration site 2B)
- FAM149B1 (family with sequence similarity 149 member B1)
- FDFT1 (farnesyl-diphosphate farnesyltransferase 1)
- FGA (fibrinogen alpha chain)
- GABRR2 (gamma-aminobutyric acid type A receptor subunit rho2)
- GPAA1 (glycosylphosphatidylinositol anchor attachment 1)
- GPATCH1 (G-patch domain containing 1)
- GPR137 (G protein-coupled receptor 137)
- GZMA (granzyme A)
- H3C11 (H3 clustered histone 11)
- HFE (homeostatic iron regulator)
- HLA-DMA (major histocompatibility complex, class II, DM alpha)
- HUWE1 (HECT, UBA and WWE domain containing E3 ubiquitin protein ligase 1)
- IARS2 (isoleucyl-tRNA synthetase 2, mitochondrial)
- IFT81 (intraflagellar transport 81)
- IPO9 (importin 9)
- IPPK (inositol-pentakisphosphate 2-kinase)
- JMJD6 (jumonji domain containing 6, arginine demethylase and lysine hydroxylase)
- JPT2 (Jupiter microtubule associated homolog 2)
- KLHL27 (kelch like family member 27)
- LAGE3 (L antigen family member 3)
- LINC01565 (long independently transcribed non-coding RNA 1565)
- LRP10 (LDL receptor related protein 10)
- MAPKAPK2 (MAPK activated protein kinase 2)
- NIPSNAP1 (nipsnap homolog 1)
- NQO2 (N-ribosyldihydronicotinamide:quinone dehydrogenase 2)
- NUS1P3 (NUS1 pseudogene 3)
- PLA2G2E (phospholipase A2 group IIE)
- PPP1CA (protein phosphatase 1 catalytic subunit alpha)
- PRR15L (proline rich 15 like)
- PSMB1 (proteasome 20S subunit beta 1)
- RAC2 (Rac family small GTPase 2)
- RECK (reversion inducing cysteine rich protein with kazal motifs)
- REEP5 (receptor accessory protein 5)
- RFX5 (regulatory factor X5)
- RUVBL1 (RuvB like AAA ATPase 1)
- SGF29 (SAGA complex associated factor 29)
- SH3BP5 (SH3 domain binding protein 5)
- SMIM2 (small integral membrane protein 2)
- SMNDC1 (survival motor neuron domain containing 1)
- TAPBPL (TAP binding protein like)
- TCERG1 (transcription elongation regulator 1)
- TG (thyroglobulin)
- TMCO1 (transmembrane and coiled-coil domains 1)
- TMEM258 (transmembrane protein 258)
- UBE3C (ubiquitin protein ligase E3C)
- VPS72 (vacuolar protein sorting 72 homolog)
- ZC2HC1C (zinc finger C2HC-type containing 1C)

Gene set: CPC006 HCT116 6H-vorinostat-11.1
